GAPDHS
Homo sapiens, CM4AI KOLF21J CRISPRi Gene Perturbation Atlas, Harmonizome

Up-regulated genes (234):
CLDN9, CASQ2, TRPM1, ZNF467, XCL1, ERBIN, APOD, ESYT2, HPR, FCN3, CFAP141, KYNU, EVPLL, SFTPB, TAF1L, H2AC6, OR9H1, LMX1A, JAML, MILR1, OCSTAMP, KCTD11, NPIPB8, A1CF, ARCN1,
MOAP1, OLIG3, GPHB5, EPPIN, GIMAP4, ENTPD3, SRPK3, SPMIP11, PATL1, OR6C75, RUNDC3B, TMEM86B, LDB3, C1GALT1C1L, CDH5, TMEM215, TMEM217, PSG6, TMEM213, GABRP, ABHD17B, COX6A2, CCR8, NKX2-6, CCNH,
SLC22A13, MIER2, MS4A15, APBB1IP, EPHA5, TECTB, RUBCN, CXorf58, TMEM196, UNC5CL, C1D, INTS7, CCDC27, SIGLEC9, MGA, TALDO1, KCNJ15, CLIC5, HFE, SLC35D3, SELE, GPR37L1, IQCF3, LAMB4, ABCG5,
RGS8, MAGEC3, ZNHIT1, MAP3K7CL, NR1I3, CYP4F12, DUXB, AMHR2, DNAAF1, GOLGA8O, AMPD1, CCL15, CNDP1, FSCN2, PLP1, AQP4, FCER1G, GNRHR, TDRD10, DLX3, CAMK1G, PRR15L, GLOD5, PDE6C, OR2D3,
OR52N2, C3orf49, VAV1, SPATA3, AGXT2, MALT1, ITPR3, PATE2, GP5, RNFT2, CCL27, EDAR, C19orf67, GJA3, TSLIG3B, LHX1, IRX1, NOMO3, BET1, HNRNPA2B1, LY6G6D, FMO2, FRMPD1, PPARGC1B, FOXH1,
RTL5, H3-7, CD4, USP18, OVOL1, ABHD15, TMPRSS11A, H3-5, FGF23, HTR4, IER5, KCNA7, RS1, GALNT5, NLRP1, FAM151A, ANKRD53, ARHGAP17, CAPN3, EDEM1, SNTN, TSPAN16, ZNF503, SLC9A3, CRTAM,
TEKTIP1, VEGFD, TTC7A, CFAP53, RAB7B, CKM, ETV2, PRSS3, ZMYND15, HLA-G, FNDC3A, PLAC8, PPM1D, HPS1, RBM4B, RDH14, DENND2C, APOL4, ANO8, GOLGA6C, SLC26A4, GLUD2, OTP, TIMD4, TLK2,
KLF1, RB1CC1, IHH, SPRR2B, FGF17, ADAMTSL2, MAGIX, GPR75, LY6S, KLF9, ALX4, EPHA7, SLC49A3, HS3ST3A1, MRPS11, TMEM121, USPL1, PLB1, NMU, CACNA1C, KRT86, ZNF841, CLCNKA, TRIM55, CYP8B1,
MAG, RBM12, OR10A6, CASS4, NTMT2, TBC1D3I, SMCP, ST6GALNAC1, MEIOSIN, RIIAD1, GAL3ST2, GPR101, FAM228A, KLHL6, TMEFF1, HRCT1, ZNF728, CYS1, FAM216B, MS4A13, DUSP9, GDF6, CCDC17, KCNJ1, VPS33B,
MMP10, CCDC42, SSTR1, KLLN, GARIN4, OPTC, GPR162, LPA, TEX101
